Organism: Homo sapiens
Source: Harmonizome dataset Carcinogenome Chemical Perturbation Carcinogenicity Signatures
Set type: small molecule perturbation
Association: gene-small molecule perturbation associations by differential expression of gene following small molecule perturbation
Measurement: gene expression by L1000 assay

Increased expression (32):
- AGR2 (anterior gradient 2, protein disulphide isomerase family member)
- PPARG (peroxisome proliferator activated receptor gamma)
- IDE (insulin degrading enzyme)
- GPER1 (G protein-coupled estrogen receptor 1)
- GNAI1 (G protein subunit alpha i1)
- ACAA1 (acetyl-CoA acyltransferase 1)
- KCTD5 (potassium channel tetramerization domain containing 5)
- DHRS2 (dehydrogenase/reductase 2)
- ATP11B (ATPase phospholipid transporting 11B (putative))
- ID2 (inhibitor of DNA binding 2)
- AGL (amylo-alpha-1,6-glucosidase and 4-alpha-glucanotransferase)
- LAIR2 (leukocyte associated immunoglobulin like receptor 2)
- COX17 (cytochrome c oxidase copper chaperone COX17)
- TMEM100 (transmembrane protein 100)
- NUCB2 (nucleobindin 2)
- SPAG4 (sperm associated antigen 4)
- SULT2B1 (sulfotransferase family 2B member 1)
- SPRY2 (sprouty RTK signaling antagonist 2)
- IVL (involucrin)
- LARP7 (La ribonucleoprotein 7, transcriptional regulator)
- CENPE (centromere protein E)
- TM2D3 (TM2 domain containing 3)
- CCL20 (C-C motif chemokine ligand 20)
- PNRC2 (proline rich nuclear receptor coactivator 2)
- CXCL1 (C-X-C motif chemokine ligand 1)
- IL36G (interleukin 36 gamma)
- EXOC2 (exocyst complex component 2)
- ARPC5 (actin related protein 2/3 complex subunit 5)
- LGALS3BP (galectin 3 binding protein)
- DNAJB2 (DnaJ heat shock protein family (Hsp40) member B2)
- TLX1 (T cell leukemia homeobox 1)
- LTN1 (listerin E3 ubiquitin protein ligase 1)

Decreased expression (87):
OXA1L, LAP3, BASP1, SGK1, SCYL3, CCNB1, GOLT1B, MRPS2, PAEP, HEATR1, CIAPIN1, CLDN5, TUBB6, CD44, PRMT5, TCEA2, PPP1R26, ARID4B, FBXO21, TGFB1I1, RSAD2, UBAC1, TKT, CXCL12, RGS2,
THY1, DAD1, PIERCE1, XPO7, GDF15, MAP3K3, NDST3, CDPF1, GADD45B, EIF3G, SNAPC4, DNAI1, PDCD1LG2, PSMB5, SLC7A5, CD93, ARMCX5-GPRASP2, KCNJ8, PLAAT2, DRC3, DHCR24, PNLIPRP2, TENT2, ELOVL6, IFIT2,
PRDM12, LMO2, HMCES, ARL2BP, IFI44L, STX5, GUCY1B1, SLC35A1, MX1, AVEN, DSE, FECH, WDR73, SLC22A4, TLR5, RNF11, FRMD4A, EEF1A2, ST6GALNAC5, NUAK2, TM9SF1, PEX11A, OLFM4, RANBP17, OAS2,
IRX4, CMAS, PLEKHA5, NSDHL, LY6E, SLC15A3, PDLIM4, CYBRD1, THG1L, PNLIP, PRR15L, SOAT2

Gene list: CRCGN016_MCF10A.WT.HP_24H:E11
phenyl-b-naphthylamine 33.49 um perturbation at 24 h in MCF10A.WT.HP (Carcinogenome)
